Organism: Homo sapiens
Source: Enrichr library LINCS L1000 Chem Pert
Set type: genes differentially expressed after treatment with a drug or compound
Resource: https://clue.io/

Up-regulated or higher (36):
- ERLIN1 (ER lipid raft associated 1)
- NRXN2 (neurexin 2)
- ATG4A (autophagy related 4A cysteine peptidase)
- CTRB2 (chymotrypsinogen B2)
- CCNF (cyclin F)
- HMOX2 (heme oxygenase 2)
- USP14 (ubiquitin specific peptidase 14)
- KIAA0319L (KIAA0319 like)
- PROS1 (protein S)
- AMACR (alpha-methylacyl-CoA racemase)
- TBC1D1 (TBC1 domain family member 1)
- PLEKHM1 (pleckstrin homology and RUN domain containing M1)
- ZWINT (ZW10 interacting kinetochore protein)
- CEP76 (centrosomal protein 76)
- PPIG (peptidylprolyl isomerase G)
- ITGB2 (integrin subunit beta 2)
- GOLGB1 (golgin B1)
- RPP38 (ribonuclease P/MRP subunit p38)
- BCLAF1 (BCL2 associated transcription factor 1)
- CTNND1 (catenin delta 1)
- CAPN10 (calpain 10)
- INTS3 (integrator complex subunit 3)
- BLCAP (BLCAP apoptosis inducing factor)
- C19orf53 (chromosome 19 open reading frame 53)
- PROM1 (prominin 1)
- NQO2 (N-ribosyldihydronicotinamide:quinone dehydrogenase 2)
- DTL (denticleless E3 ubiquitin protein ligase adapter)
- CORO1A (coronin 1A)
- PKP3 (plakophilin 3)
- BHLHE40 (basic helix-loop-helix family member e40)
- CTTN (cortactin)
- ADRA1A (adrenoceptor alpha 1A)
- ATRAID (all-trans retinoic acid induced differentiation factor)
- CARMIL1 (capping protein regulator and myosin 1 linker 1)
- CDHR1 (cadherin related family member 1)
- SYNGR3 (synaptogyrin 3)

Down-regulated or lower (55):
AASDHPPT, AASS, ACOX2, ACOX3, ACTB, AFF1, ALDH18A1, ALDOC, ANK1, ANXA11, ATP2A3, ATP9A, BABAM2, BCLAF1, C11orf71, CASP10, CCL22, CCL8, CCT3, CD3G, CD4, CD7, CDK4, CDS2, CES3,
CLDN11, CNOT4, CTRL, DCAF11, DDX27, DECR1, DEFB1, DERA, DHX9, DUSP3, DUSP7, EXOC2, GRIN1, GZMH, HAND2, ICAM3, IQSEC3, IRF5, JMJD7, LAGE3, LSR, MAPK9, MNAT1, NRIP3, PGGHG,
PRCP, PSMB10, SIRAL2, TAX1BP1, TM9SF3

Gene list: CPC007 MCF7 24H-ncgc00165289-01-10.0
